Set: Progesterone_mouse_Uterus tissue after 14 days after ovariectomy (6hrs after injection)_GDS186_ligand:55
Species: Mus musculus
Database: Enrichr library Ligand Perturbations from GEO
Study: GDS186
Set type: genes differentially expressed after treatment with a ligand
Resource: http://www.ncbi.nlm.nih.gov/geo/

Up-regulated or higher (286):
2310061I04Rik, 2600001M11Rik, 2610042L04Rik, 5730408K05Rik, AA409749, Aars1, Abce1, Acod1, Acot7, Acta1, Actl6a, Acvr1b, Adamts1, Adarb1, Adh5, Adm, AI503316, Akirin1, Aldh1a2, Alpl, Amd2, Ank, Ankrd13c, Areg, Arxes2,
Atf4, Atp1a1, Atp1b1, Bcar1, Bcat1, Bmp2k, Bms1, Bop1, Bysl, C030018P15Rik, C78893, Cad, Calca, Caprin2, Ccng1, Cdh11, Cdk2ap1, Cdo1, Cdr2, Chordc1, Chrd, Chuk, Ckmt1, Clcn5, Cldn3,
Creld2, Cse1l, Ctla2a, Ctps1, Cycs, Cyp11a1, Cyp26a1, D9Ertd306e, Dbt, Ddx21, Dhcr24, Dnajb11, Dnajc3, Dpep1, Dus1l, Dusp1, Eif4a1, Entr1, Epb41, Eprs1, Errfi1, Etnk1, Farsa, Farsb, Fbl,
Fkbp11, Fkbp5, Fos, Fpgs, Frmd6, Fst, Ftsj3, Fzd1, Fzd6, G6pdx, Galm, Galnt10, Gars1, Gata2, Gcnt2, Ggct, Ggta1, Gli1, Gm2897, Gnl3, Golga5, Gramd2b, Gspt1, Gstm2, Gtpbp4,
Hccs, Hdc, Hif1a, Hk2, Hnrnph1, Hnrnpll, Hopx, Hoxa10, Hoxa11, Hoxa11os, Hoxa9, Hsp90b1, Hspa1a, Hspa1b, Hspa5, Hsph1, Iars1, Id1, Igf1, Ihh, Il13ra2, Il15ra, Ipo7, Irak1, Isg20,
Kif5b, Kpna1, Kpna2, Kpna3, Kras, Lcn2, Lgalsl, Lmo7, LOC67527, Lrp2, Lrrc59, Ltv1, Mak16, Manf, Mars1, Mat2a, Mcoln2, Mdn1, Mela, Mettl1, Mgat2, Mlec, Mme, Mphosph10, Mrpl12,
Mrto4, Mt1, Mt2, Mthfd2, Myc, Myd88, Naa15, Ncbp1, Nde1, Ndufaf4, Nfil3, Nhp2, Nifk, Nmb, Noct, Nolc1, Nop2, Nop58, Nos3, Npl, Nr4a1, Nucb2, Nudt19, Nup93, Nxf1,
Oaz3, Odc1, Olfm1, P4ha1, P4ha2, Padi2, Papola, Pdia6, Pdzk1ip1, Pelo, Per2, Pex11a, Pfkfb3, Pgm1, Phlda3, Pim3, Pkdcc, Pknox1, Pla2g10, Plet1, Plpp3, Plscr1, Pno1, Polr1e, Ppa1,
Ppan, Ppl, Pprc1, Prelid3b, Prkar2a, Prpf4b, Psip1, Psme3, Ptgs1, Pth1r, Ptk2b, Ptp4a3, Pus1, Ran, Ranbp1, Rcc1, Rdx, Rem1, Rhob, Ripor2, Rock2, Rpf2, Rrp12, Rrp1b, Rrs1,
Rtn1, Sec23b, Selenos, Sf3b3, Sgk1, Shmt1, Slain1, Slc20a1, Slc25a48, Slc27a2, Slc2a1, Slc2a3, Slc33a1, Slc35b1, Slc39a6, Slco3a1, Snai1, Srm, Srrt, Srsf2, Srsf3, Stim1, Stip1, Stx12, Stx18,
Surf2, Syn2, Synpo, Tanc1, Tars1, Tbcb, Tcerg1, Tent5c, Tgfbr3, Thop1, Tial1, Timm8a1, Tiparp, Tmem68, Tmem9b, Tnfrsf21, Fam98a, Tsr1, Tubb2a, Tubb3, Tubb6, Ubap2, Usp2, Utp4, Vegfa,
Vma22, Wdr43, Wdr74, Wdr75, Wdr77, Wnt11, Xpnpep1, Zbtb16, Zdhhc3, Zbtb35, Zfp281

Down-regulated or lower (314):
Slc6a6, Lum, Igkv4-68, Rhpn2, Cpq, Tmem106c, Hmgn2-ps1, H2-T22, Gsta4, Mast3, Dcaf8, Aldh1a3, Igkv4-71, Cd55, Gab1, Ovgp1, Kcnk2, Fam3d, Nsa2, Pkp4, Ccl21a, Vamp8, Septin10, Gbp2, Cyb5r3,
Has2, Epcam, Cdkn1c, Baiap2l1, Hhex, Gem, Rpl36a, Crip2, Rsrp1, Cd1d1, Srgap2, Adgrg1, H2bc1, Upk3b, Atp6ap2, Ifit1, Ltf, Cks2, Id4, Fcgrt, Emp1, Lpl, Pon2, Cpxm1, LOC100504882,
Btg1, Pax8, Jchain, Itgb4, Epb41l4aos, Nmi, Nr1d2, Tgif1, Irf9, Lox, Igkv4-59, Tmem176a, Cryz, Pygb, Casp6, Ttc3, Zkscan14, Cdh16, Prr15, Chek2, Calb1, Gsto1, Zfp97, Igk-V1, Ptger2,
Ezh1, Marcks, Decr1, Apoc1, Tprg1l, Ca2, Tspan12, Adrb2, Adi1, Rtn2, Ephx1, LOC100505002, Igfbp3, Ghr, Dhrs7, Adipoq, Trim25, Med24, Mdfic, Abca1, Fdft1, Klhl24, Tnfrsf19, Gpm6b, Cytip,
Vegfc, Sord, Chpt1, Dapk2, Abca4, Ermp1, Tec, Cln6, Muc1, Ifit3, Ddit4, Cdk1, Chchd10, Ctnnal1, Twsg1, Cyp4a10, Cd59a, Hmga2, Hsd17b11, Gadd45a, Lamb3, Alox15, Supt4b, Lxn, Capg,
Aldoc, Pdk4, St3gal6, Thrsp, Igkv6-15, S100a11, Saa3, Pam, Maf1, Cbr1, Igkv4-74, Wdr45, Fam107b, IghmAC38.205.12, Cyfip1, Cd83, Mia, Robo1, Lama3, Pdk1, Slc26a2, Cfh, Gbp7, Gdpd3, Nupr1,
2310010J17Rik, F3, Sdc4, Ifnar2, St6gal1, Nrep, Idh1, Clca1, Gbp3, Blnk, Ifit2, Mapk3, Arl4c, Ifih1, Ca3, Nfib, Eya2, Ccn2, Xpc, Paip2, C3, Slc27a1, Irs2, Wls, H2-T11-ps,
Use1, Plcg2, Cldn5, Tmprss2, Psmb9, Pla2g4a, Hpgd, Plat, Me1, Bnip3l, Smpdl3a, Igkv4-91, Tgfbi, Rab25, Sirt3, Sp100, Gabarapl1, Tacstd2, Sprr2f, C1rb, Akr1c13, LOC634594, Bnc1, Ltbp1, BC094435,
Ighg, Cyp4v3, Tspan8, Thy1, Tmem123, Ptpn22, H1f2, Perp, Ighg2b, Npnt, Hp, Msln, Nfe2l3, Myo1d, Scx, Dbndd2, Ifi203, Casp1, Pnrc1, Elf3, Dkk2, Htra3, Dlx6, Foxa2, Mgst1,
Siae, Sh3d19, Stmp1, Cidea, Mmp11, Pla2g7, Smagp, Casp2, Mok, Scnm1, Pdpn, Gstt2, Ift70b, Efna1, Epb41l4a, Efhd1, AU021092, Osbpl5, Cfd, Ptprf, Dpt, Ypel3, Crebrf, H2bc4, Elovl6,
Rad51b, Sh3yl1, Igkv4-70, Mxd4, H2az2, Adra2c, Angptl2, Met, Ifi27l2a, Abcb1a, Slfn2, Ptgr1, Casp4, Efnb2, St6galnac5, Hmgb2, Gsta3, Gpr37, Arhgef3, Pcbd1, Ighv1-54, Npc1, Dbp, Prss23, Dpp4,
Slc15a2, Haus4, Sema3e, Mycl, Psmd10, Gstt1, Rab17, Igkv1-117, Mxi1, Rab3d, Cirbp, Clec3b, LOC544903, Slc1a1, Cd24a, Cxcr4, Zfp688, Nsg2, Pon1, Uqcc3, Rin2, AW112010, Cyp2a5, Sqstm1, Fxyd3,
Gjb2, C77027, Cd55b, Igkv4-58, Sdcbp, Spata13, Serf1, Rspo1, Immp1l, Ptdss2, Ces2g, AU020206, Rbm3, Tgtp1
